DDX50
Homo sapiens, CM4AI KOLF21J CRISPRi Gene Perturbation Atlas, Harmonizome

Up-regulated genes (222):
GSTA2 BANF2 FMOD C5orf47 ODF1 ARHGAP10 GALR3 TAS2R19 CAPN14 PAX9 PABPC1L2A ADGRG7 NTM SLC25A34 GPT DDAH1 CHMP5 NHERF4 SLC6A3 TPPP3 SLC30A4 COL6A5 SHISA9 DNAJC22 CCDC175
TNFRSF9 MFNG CABP7 LGSN APOD ANKRD63 KCNIP3 ST6GALNAC5 NDUFAF3 C9 WDR24 ANGPTL5 SEZ6L OR52N4 FOXD4 NXPH2 TMEM52B F8A1 CALHM2 TYRP1 KLHL34 GCM1 C9orf50 SSTR5 KRT23
CLIP4 NT5E SCRT2 PPP1R3E CAMSAP1 MUC20 MS4A4A PAFAH2 TARM1 TMIGD1 TRPV5 ZNF526 ADGRF5 ETFRF1 H2BC1 SNURF CD79A CPLX1 PPEF2 CH25H RAB40B RNF39 GAL3ST2 SAXO6 PTPRH
SEMA4D STAM B4GALNT2 HSD17B6 EMCN SLC22A8 PLVAP OR9A4 GOLGA8N PCDHGA4 FGF10 POU6F1 GLB1L ACY3 ENTPD3 CHRNG TBC1D19 HEY1 VAX2 RXFP2 LOC124904411 HR A3GALT2 MAGEA11 HES4
PNOC GPRC6A TRDMT1 NKX6-2 PADI1 GOLGA6C CLCNKB FCN3 TIGD1 PVRIG CBLN4 RSAD2 SBF2 NSMCE1 SLC6A18 OR10A2 TTC7A RNASEH1 EIF2B2 ZC3H11D FMO2 CNR2 ADHFE1 BFSP2 DNAAF6
RAD51C MOV10L1 DMBX1 SPRY3 CPB1 CDKL4 DCLK2 ACKR2 EBLN1 DAO PAX2 POLR1F CAVIN2 FAM237A SLC24A1 ARL13A EXOC1L GPR12 PNMT LGALS4 BACH1 ALDH3B2 HSPB9 SPATA31E1 CMIP
BTD GNLY CCR3 C12orf56 PRRT3 SLC51B ZNF703 CEACAM8 PPIP5K1 MBOAT4 NLRP9 ETV6 QPCTL ETF1 CMPK2 OR2A5 PRSS41 C1QL3 SLC6A7 BTNL3 RNF113A MAGI2 PDZD2 MMP12 SPRN
TRPV6 F2RL3 TNFSF15 ITPR2 SPATS1 CHRFAM7A OASL LMNTD1 PNLIPRP2 CNTF ACTR1A KCNJ8 RNF17 SLX9 SLC10A5 OPN4 PAFAH1B2 DOK7 HTR7 SDR42E2 XCR1 TMPRSS15 ATOH8 LYZL6 RORC
CST9 CD80 TNFRSF25 CENPVL3 SIX6 CSH2 ARG1 PTTG2 PENK CTXN2 C2CD4B C1QTNF9B VSIG10 LSMEM2 IHH ZAR1 GSDMC MUC22 ALOX5AP SPAM1 HSD3B2 NLRP14
